Organism: Mus musculus
Source: Enrichr library Drug Perturbations from GEO
Set type: genes differentially expressed after treatment with a drug or compound
Resource: http://www.ncbi.nlm.nih.gov/geo/

Up-regulated or higher (445):
Serpinh1, Apom, Prrx2, Cotl1, Stbd1, H2-D4, Arg1, Rhoq, Prl7a1, Il10rb, Mak, Ppp3cc, Gap43, Col4a2, Smim14, Igfbp3, A2m, Ighg2b, Fgl2, Cpeb1, Enpp1, Igkc, Hoxa4, Crabp2, Dhrs7,
Ddit3, Cidea, Sgcd, Foxa1, Prl7d1, Capn5, Sgce, Pax6, Mest, Pmp22, Ggcx, Kcnj8, Meis1, Cdca7l, Xbp1, Spink1, Col4a1, Dmrt1, Ccnd2, Mmp9, Gas1, Cox7a1, H2-L, Svs6, Msx1,
Defa24, Stra6, Rhd, Cd83, Slc1a6, Zdhhc9, Cmtm3, Tcstv2c, Mdk, Vopp1, Reep1, Pdia5, Fhod3, Stra8, Jun, Cryge, Ptprz1, Abcb1a, Ccr6, Zfp467, Hoxb1, Zfp46, Cmpk2, Cacna1s, Rbp4,
Man1a, D7Ertd128e, Slc4a4, Thbs1, Hoxa7, Klc2, Ptgs2, Cavin3, Septin4, Ski, Hoxa1, Mstn, Zfp703, Ackr3, Ereg, Snhg11, Cd36, H2-Q2, Hoxd1, C78532, Folr1, Plbd1, Fhdc1, Pdcd1, Rbck1,
C1qtnf3, Rhou, Aldh3a2, Sox6, Tspyl4, Zfr2, Pdgfrb, Nrep, Ldaf1, Ptges, Arap3, Ehf, Efnb1, Sh3gl3, Hnf1b, Rhoay-ps3, LOC100503923, Otulinl, H2-Q8, Gypa, Kctd12, Mtf2, Cd3d, Csn3, Crabp1,
S1pr4, Adcy6, Hal, Eepd1, Plxna2, LOC100504882, Dap, Hoxb5, Spock2, Kcnj12, Rev3l, Acp5, Tgfb1i1, Ptpre, Gem, Abhd11os, Tmeff2, Stx2, Oca2, Pbsn, Ube2h, Hoxc5, Cfc1, Atf5, Tmem45a,
Cxcl1, Tek, Smyd2, Clec11a, Baz1b, Hoxb3, Adam4, Slc22a21, Dsc2, Ces1g, Cited2, Cavin2, Ptgdr, Has2, Cox6c2, Hyal1, Nppc, Adm, Creg1, Akr1c13, Postn, Hoxb6, Hoxa5, Gsn, Tspan6,
Parp8, Sox7, Syt1, Irx3, Zmynd8, Srgn, Epha7, Clgn, Pag1, Smarca2, Nicol1, Tradd, Cd1d1, Ccdc50, Slc10a1, Sdf4, Zbtb16, Plagl1, Nfe2l3, H2-T13, Sema3e, Trpc1, Mapk13, Pptc7, Med12l,
Ahrr, Npy4r, Lilrb4a, Prss23, Mycl, Hsd3b6, Bmpr1a, Sh3bp1, Ikzf2, Anxa5, Tulp1, Rnf114, D12Ertd216e, Tm4sf5, Mgst3, Pth, Ptpn13, H2-DMa, Rpa1, Nr2f1, Phxr1, Tgm2, Cmtm8, Myl7, Insr,
Myom1, Amot, Entrep3, Cmbl, Tshb, Zfp362, Hipk3, Dhrs3, Tchh, Rprd1a, Nsg2, Ptk6, Ero1b, Reck, Or13c7, Dusp9, Slc1a5, Cyp26a1, Gatm, Hoxa10, Gm10997, Hoxa3, Prph, Cpxm1, Tes,
AA517841, Gm2889, Zfpm1, Cuedc1, Snrpb, Ddrgk1, Rrad, Dsp, BC053393, Rprd1b, Add1, Rab3d, Ly6f, Myf5, Rhob, Maf, Tnnt3, Plat, Tll1, Trhr, Abcc6, Cpe, Pld1, Lrrc57, Epha2,
Ackr4, Tk1, Fgfr1, Rad52, Abl1, A1cf, Foxq1, Pitx2, Slc16a2, Sec63, Tfr2, Rbp1, Rps6ka4, Tnfrsf19, Nrp1, Tef, Fbn2, Nat2, Tmem41b, Nrip1, Map6, Reln, Col13a1, Amy2a4, Cbx7,
AA408251, Nkx2-3, LOC100505009, Slc2a2, Hoxc6, Baiap2l1, Mapre3, Gzmf, Meis2, Gfra1, B2m, Ddc, Psmb8, Adamdec1, Kcna6, Dlx6, Phxr2, Lefty1, Scmh1, Psg16, C79709, Ptgs1, Cerk, C78142, Lxn,
H1f0, 3830403N18Rik, Gng10, Clcn4, H2-Q7, Aard, Txnrd3, Lama1, Scg5, Scx, Sprr3, Epha6, Calr, Gdnf, Ndc80, Vps13c, Hoxa6, Slc1a2, Cxcl12, Cd46, Cox6a2, Tuba3a, Cphx1, Oprl1, Dmrtb1,
Pex2, Rhoj, Pcbd1, Cbx4, Il11ra3, Hoxb9, Elk3, Hpn, Fzd2, Sqor, Il13ra1, Plin2, Fabp6, Tmem119, Raet1a, Cnn1, St6gal1, Gbe1, Cyp11a1, Sdc2, Spsb1, Gga1, Hao2, Stx1a, Fbp1,
Fzd6, Dkk1, Calcoco2, B4galnt2, Tmed3, Nudt4, Casp8, Elf3, Arid3a, Hsd17b2, Crygc, Eya4, H19, Nynrin, Irf1, Crygd, Endou, T, Slurp1, Slc10a6, Wipf1, Wfdc21, Osbpl5, Obp1a, Igkv12-46,
Fxr2, Retreg1, Gm19617, Alpl, Gata6, Fbp2, Mrc1, Slc51a, Fpr2, Rnf13, Kcnj2, Htatsf1, Cdx1, Septin5, T2, Nxn, Pparg, Pkp3, Pde1c, Smad6, Scamp1, Serpinf1, Pkhd1, Nfe2, Tbx3,
Padi3, B4galnt1, Ocln, Nucb2, Phlda1, Msx2, Hoxb7, Pcp4l1, Rnf112, Ptpn20, Cdh10, Arfgap3, Cxcl9, Got1, Pea15a, Prkd1, Foxc2, Hoxb4, Zfp26, Bmp2

Down-regulated or lower (155):
Hmga2, Tnfsf4, Aff1, Coch, Myh3, Calcr, Foxd3, Cd3g, St6galnac6, Tpbpa, Dpp6, Sult1b1, Gm15987, Tspan4, Pon1, Slc4a5, Scn7a, Cyp2j6, Crisp1, Hck, Zfp518b, Clmb, Klra13-ps, Utf1, Dlx5,
Acta1, Letm1, Cxcl10, Khk, Hoxa11, Sim1, Arhgap29, Fga, Ldhb, Wdr74, Gna14, Has1, Slc27a2, Pgr, Septin1, Pstpip1, F2, Tex21, Sema3a, Meg3, Ctbp2, Fgf17, Zic1, Ptprm, Ctnna2,
Fgf14, Abcc2, Ccl3, Spic, Mt1, Sycp3, Fbn1, Aoah, Itgb3, Ifi211, Zp3r, Fgf5, Sh3gl2, Chi3l1, Cd86, Cdk5r2, Cripto, Mtrf1l, AI503316, Tcf21, Ifih1, Slc6a15, Vmn2r49, Hrg, Inhbb,
Syt10, Bglap3, Brs3, Recql5, Ntf3, Ptn, Hsf2, Cpt1a, Rxrg, Csn1s1, Myc, Ctsg, Cidec, Serpina3k, En2, Fst, Socs2, Kdm5d, Cnr2, Alox15, Rc3h2, Strn4, Gstt2, Tssk1, Jmjd8,
Iapp, Mttp, Tcl1, F2rl3, Cacng1, Ptger2, Setd4, Lgr5, Amacr, Dmtn, 1700097N02Rik, S100a9, C4b, AA517631, Myb, Ift25, Cyp2s1, Irs1, Mafb, Gzma, Agtr2, Txlng, Fgf12, Zfp42, Mmp10,
Rgs11, Rasgrf2, Dpt, C030006K11Rik, Adam19, Il12b, Calb2, Sgk1, Cd37, Hcls1, Ca14, Syt8, Neurod4, Cdh13, Fgf2, Plcg2, Spint2, Dlx3, Epcam, Akap7, Saa3, Rgs2, Ly86, Ltb, Runx1t1,
Tle4, Lcp2, Tcea3, Adam7, Gabrr1

Gene list: Retinoic acid 444795 mouse GSE1437 sample 3084
Study: GSE1437
